# HLA-E

Organism: Homo sapiens
Source: Harmonizome dataset CM4AI KOLF21J CRISPRi Gene Perturbation Atlas
Set type: gene perturbation
Association: gene-gene perturbation associations by differential expression of gene A following perturbation of gene B
Measurement: gene expression by RNA-seq

major histocompatibility complex, class I, E. HLA-E belongs to the HLA class I heavy chain paralogues. This class I molecule is a heterodimer consisting of a heavy chain and a light chain (beta-2 microglobulin). The heavy chain is anchored in the membrane. HLA-E binds a restricted subset of peptides derived from the leader peptides of other class I molecules. The heavy chain is approximately 45 kDa and its gene contains 8 exons. Exon one encodes the leader peptide, exons 2 and 3 encode the alpha1 and alpha2 domains, which both bind the peptide, exon 4 encodes the alpha3 domain, exon 5 encodes the transmembrane region, and exons 6 and 7 encode the cytoplasmic tail. [provided by RefSeq, Jul 2008] (NCBI Entrez Gene Database, 3133)

Increased expression (229):
PVRIG PCDHB1 ATXN7L2 PKP1 CNTNAP4 DEGS2 MRPL53 ADTRP GSTM2 HBA1 CACNA1I PDYN CAMP CD1D MICAL2 KLK1 ELF4 SOX1 MYBPHL NYAP2 CHADL USP26 SERPINA10 IGFL3 CSMD3
SIGLEC1 MYL4 PRDM1 SLC22A6 CYP4A22 SLC10A6 KRTAP5-2 DNAH2 DDX53 FGF7 PCDHGA11 KISS1R MYO16 NPIPA5 ASPA C19orf67 SLC23A3 REN SLC39A4 GCKR TPSD1 HPGD GPR183 IGFBP6 GPR78
OR2A1 ACKR5 PCLAF ALDOB YPEL4 STX11 MYEOV XKR4 MAGIX CD70 GPSM2 CNGA4 STYXL2 TUT7 H2BC12 SPMIP11 SCYGR5 SPMIP8 LOC124903372 CTXND1 SPAAR SERTM2 MAJIN CATSPERZ CFAP141
ROPN1 CFAP52 SIM2 CXCL16 OR2AT4 CATSPER3 CD48 AMBP ERVFRD-1 PCDHB11 RHOXF2 KLHL31 TLR6 HSPB6 APOBEC4 PXDC1 LRRC72 FRK IL1R1 FAM186B OR2L2 KCNT1 TBX5 ARHGEF38 SLC9A2
TMEM229A HSPB9 ZMIZ2 FAM163A RNASE13 RNASE11 CAMK2B WFDC8 CALHM3 HPX SERINC4 TAF7L HSD17B13 CST7 GABRD DES DYTN DCAF12L2 FNDC1 TSNAXIP1 ZSCAN4 BRDT TCEA3 ZNF703 CLEC4D
ALDH3B1 LYPD5 CFP TMPPE CYTH4 TRIM3 RAB27B TSPAN19 NAT2 ADRA2A GOLGA8K CA5A SCNN1B SNX31 C2CD4B WNT7A LMOD2 CLEC18C FBXO40 KLK6 RELA CHIT1 CALR3 GALNTL5 SCGB1A1
TAS2R46 IRX1 ZC3H11B TRAF3IP3 HHIPL2 RNF224 CLCA4 LAMP3 PRAP1 PARP15 IL10RA NRGN CCNO ASCL2 CEACAM21 HYOU1 ADRA1B ANXA1 CHRM1 CBR3 PLGLB1 PSORS1C1 ANXA2R DNAJC28 STMND1
ZC2HC1B TSPAN32 PRAM1 MED13L RDH12 CSNK1A1 FPGT LRRC26 AUTS2 PPP2R2B ANGPTL4 KLHDC3 CHMP7 NT5DC2 ARL11 CDC50B CRKL MSH2 RNF157 EVA1C RBM3 AKAP17A CHORDC1 BMP2K BCL7C
SRD5A1 KIAA1328 CACNB4 DHX40 USP8 PLBD2 NOD1 DOCK4 TET2 PLSCR3 ZGRF1 ZNF250 RRP9 GLI4 UBA1 ARMCX5 CCDC80 RAB11FIP5 THOC1 PAICS SIPA1L2 NDUFB2 ARL14EP SPATA2L RASL11B
ANKRD18B MYO1H PNISR TMEM70

Decreased expression (113):
MRPL15 PTPRO SDC3 TCP11L2 ZNF517 PLEKHG4 C19orf73 COIL PMFBP1 CCL28 OR52A1 DNAH7 IL18BP H1-1 COMMD3 MEIS2 CD101 CD247 SLC7A7 EPHX4 OLIG1 ACAN ARSI CHD5 ATAD3C
POPDC2 ECEL1 SLC4A9 SMIM38 CGAS CES4A LEKR1 OSTN SCART1 DDX47 ENPP5 MLANA KIRREL2 EQTN NPPC PLIN4 MUC1 OSGIN1 GARIN1B BHLHA15 VSTM1 ITGA10 OR52N2 SHISA8 SLC47A2
CASS4 ANKRD65 TSLP RGS11 SHOX PTGDR CACNA2D4 LYG2 LAMP5 MPHOSPH6 RIBC2 LYL1 NUF2 FLVCR2 PDXDC1 KLRB1 SAMD3 VPS13A H2AC14 SPMIP6 UCMA SLC15A2 MADCAM1 CANT1 MSMO1
NDNF PPCDC METTL27 EHBP1L1 PLAGL1 BUD31 KCTD6 AP1B1 GOLPH3 KHK ASNSD1 PPTC7 DYNC1I2 PTPN5 SEMA6C HUS1 PRX NR1H3 CYB561A3 FAM219A HOMER1 CPNE3 TM9SF4 NDUFAF6 STC1
TRAIP RFC4 ARHGAP21 WDR7 AEBP2 RET DNASE1 RADIL C5 NOXO1 PAPPA NDOR1 XRCC2
